Gene list: KIR2DS4
Species: Homo sapiens
Database: Harmonizome dataset LINCS L1000 CMAP CRISPR Knockout Consensus Signatures
Description: killer cell immunoglobulin-like receptor, two domains, short cytoplasmic tail, 4. Killer cell immunoglobulin-like receptors (KIRs) are transmembrane glycoproteins expressed by natural killer cells and subsets of T cells. The KIR genes are polymorphic and highly homologous and they are found in a cluster on chromosome 19q13.4 within the 1 Mb leukocyte receptor complex (LRC). The gene content of the KIR gene cluster varies among haplotypes, although several "framework" genes are found in all haplotypes (KIR3DL3, KIR3DP1, KIR3DL4, KIR3DL2). The KIR proteins are classified by the number of extracellular immunoglobulin domains (2D or 3D) and by whether they have a long (L) or short (S) cytoplasmic domain. KIR proteins with the long cytoplasmic domain transduce inhibitory signals upon ligand binding via an immune tyrosine-based inhibitory motif (ITIM), while KIR proteins with the short cytoplasmic domain lack the ITIM motif and instead associate with the TYRO protein tyrosine kinase binding protein to transduce activating signals. The ligands for several KIR proteins are subsets of HLA class I molecules; thus, KIR proteins are thought to play an important role in regulation of the immune response. [provided by RefSeq, Jul 2008] (NCBI Entrez Gene Database, 3809)
Link: https://ncbi.nlm.nih.gov/gene/3809
Set type: gene perturbation
Association: gene-gene associations by differential expression of gene A following perturbation of gene B
Measurement: gene expression by L1000 assay

Increased expression (250):
NFATC3, DKK1, GABRP, MT1E, SLC6A14, MMP7, TNFSF10, MYBPC1, ANXA3, XIC, MT1G, SERPINA3, ALDH7A1, TACSTD2, MT1X, MT1F, LTF, CXCL8, FXYD3, ARID4A, MT1H, SLC5A6, KRT23, CSRP3, MT2A,
MT1HL1, DEFB1, IFIT1, IFI44L, FABP7, IFI27, PROM1, GPM6B, PADI2, CSTA, IFI44, ELF5, ISG15, CYP4B1, KRT7, CEMIP, GREB1, CCL20, TM4SF1, CHI3L2, ZDHHC6, RGS10, EMX2, CEACAM1, DOK5,
OXTR, MYO1C, MSMB, ARHGEF3, PHLDA1, HOMER1, DRC9, SNHG32, ANXA1, BCL2A1, WIF1, GRAMD2B, PITX3, MX2, CETN2, SFRP1, CTSH, MNAT1, WFDC2, MUC16, CX3CL1, SOBP, CD59, AK4, KLK6,
CRYAB, NAB1, MACIR, CLDN8, IGFBP2, CYP1A1, MAL, PIGP, CEP15, SELL, GNAS, PRAME, SLC15A2, OAS2, BBOX1, LMO2, MRPL33, ODAM, PDE4B, STK38L, SLPI, RALB, LAMP3, DNAJC12, MAOB,
FOXG1, MGP, PEG3, NEDD9, NCALD, SH3YL1, ASCL1, RNASET2, NME5, CNN3, MARCO, CSRP1, TCIM, NXT2, AKAP12, SCGB1A1, IFIT3, SH3BGR, TNNT1, OLFML3, LGALS1, TSC22D1, UGCG, H2AC25, GYG1,
WWTR1, LAGE3, CSGALNACT1, LRIF1, CFI, MT1M, KRT81, IFIH1, PLEKHB1, PPM1H, GDI2, FOLR1, CCT4, USP18, FZD6, SH3GLB1, ABI2, KCNN4, MPO, MX1, VTCN1, MGAT4A, BCAT1, ALCAM, ACTA1,
CLDN10, EYA2, EDN3, MS4A3, ARMCX1, EFEMP1, MAMLD1, SLC2A10, AOX1, SP110, LZTS3, MLF1, COX7A2L, NFIB, MRPS33, GYPC, ABLIM1, HNMT, NCOA4, PRPS2, ADAMTS5, STEAP1, PRSS21, PLK2, PLSCR1,
GCA, TMEM100, DAZAP2, MICB, CDH2, HBB, LIPT1, RARRES1, NDP, AQP4, ARMCX2, TXNDC9, CRABP2, TNNC1, NQO1, OXSM, DRG1, MARCHF5, CHCHD2, KYNU, TNNC2, ANXA2, MMP8, TCEAL1, SMPX,
CCNB1IP1, GPD1L, EXOC5, ALDH1A3, SERPINA5, NEBL, SLC25A4, MSMO1, CPD, IL1R1, KLK5, EGR3, SGK1, PTGES, UXT, SMYD2, KRT19, CHRDL1, GUCY2C, FABP4, WDR12, FLNA, DIRAS3, IFITM3, HSPD1,
FAS, IFIT5, KRT5, ALOX5AP, DNAJC15, SNAPC1, ZNF277, CYP1B1, MIA, EPCAM, LGALS13, F3, TARBP1, TRPS1, HAUS4, ARPC5, TTN, RPP40, BANK1, ASNSD1, SYNM, GTF3C3, TNF, MRPL35, STATH

Decreased expression (249):
MAP7, RPS4Y1, KDM5D, RGS5, NID2, AEBP1, FGFR3, COL6A2, RCAN2, POU2AF1, SSBP2, CXCL9, EIF1AY, BRCA1, MCOLN1, LGALS4, FBLN1, CTSZ, JCHAIN, CHAC1, IL7R, ELN, SPINK2, GAL, MZB1,
FKBP11, DEGS1, TIMP3, ITGA8, ADCY1, REG1A, GAS6, NEAT1, FAM13A, SKIC2, LOXL1, SPON2, AKAP8, SLC37A4, CA2, MAP3K5, LRRC15, PLCB3, CD320, SLC38A1, ZNF91, NPTX2, FBLN2, BSG, SMAD7,
TMEM176B, KIAA0930, COLEC12, MUC2, NELL2, SELENOP, UGT2B17, TIMM13, ASPN, ZSCAN18, JMJD6, NVL, REG1B, ATP8B1, PLXNC1, COMP, COL1A2, HNRNPM, HNRNPL, KRT20, GREM1, MAN2C1, PIM1, CD81, INSR,
CGA, COXFA4L2, ZMIZ1, ADM, PDGFRB, ISYNA1, LIN28A, PLXNB2, FBXW12, INTS1, COL6A1, ACADVL, NBPF10, FOXF2, CDH17, ETS2, REC8, MMP9, PRKCZ, SYNGR3, TPSAB1, SERINC5, COL6A3, INA, SLC3A1,
ZNF160, SPINK1, SLIT2, TOX3, FOXF1, VNN1, TGFB3, CD8A, TCIRG1, PNPLA6, DSP, TCF4, HNRNPA2B1, TFF3, ABCC3, CYTIP, ANGPTL2, AP3D1, CA12, DDX3Y, DSE, TNK2, CACNA2D2, HEPH, PXDN,
MCM5, ZNF721, ATP2A3, BAHCC1, DNMT1, PLVAP, PTP4A3, FLT1, CDK5RAP3, CYFIP2, TNFRSF17, SDC1, DGAT1, NCOA2, CPT1A, ZZEF1, LMNB2, DKFZP586I1420, RBM6, FBN2, SIRT3, BRD1, TMEM259, SRC, SLC29A1,
HMGB1, GJA1, DOCK9, GNG11, CEACAM5, MTCL1, AUTS2, MXRA8, PLCL2, MFAP2, DPYSL3, ARHGEF18, LRFN4, CXCL14, SDHA, TYMP, FN1, HAUS2, MGAT4B, HIP1R, PDGFD, PCK1, SLAMF7, BMP2, MET,
RNF19B, PTBP1, BRD4, MCF2L, RAB26, PLBD1, PIM2, BGN, PKD2, ANKRD11, BLNK, NSMF, LEF1, HNRNPA3, PDGFRA, SLCO4A1, DDX39A, RHOT2, HMGN5, MBL2, CHD4, DHRS11, MMP12, STK25, NME3,
CBX1, COL11A1, AGR2, ACKR3, ALDH2, NOTCH3, MICALL2, TNFRSF14, TGFB1, DHFR, PGGHG, TLE2, ATP5F1D, TSPAN12, SNRNP70, AKT1, TERF1, PRRC2A, FRZB, CCL19, PDGFRL, GTF3C1, DDX11, GNA11, CBX5,
ULK1, EGFL7, NUSAP1, L1TD1, NTS, GUCY1A1, GOLIM4, TMC6, MYH11, VWF, POU5F1P3, GRAMD4, HOPX, FST, TRPM4, CDH11, ZNF611, ADCY9, IMPA2, JAG2, MMP3, TLN1, NPEPL1, RBM26
